Gene list: Oleic acid_LoVo
Species: Homo sapiens
Database: Harmonizome dataset Tahoe Therapeutics Tahoe 100M Perturbation Atlas
Description: Oleic acid perturbation in LoVo cell line (Tahoe Therapeutics)
Set type: drug perturbation
Association: gene-drug perturbation associations by differential expression of gene following drug perturbation
Measurement: gene expression by RNA-seq

Increased expression (100):
KRT18 LMO7 LGR5 EZR EEF2 MYO1E HSP90AA1 PABPC1 IL1RAPL1 DSPP ITPRID2 CD55 F3 MSI2 ARIH1 ZSWIM6 MPRIP OXSR1 FAT1 PPP3CA NAB1 MYH14 P4HA1 LOC112694756 FRMD5
DSG2 CATSPERB CEACAM5 PHLDA1 GPRC5A DNAJA1 AKAP13 PDLIM5 LPP SLTM FBXO11 PTPRB HSP90AB1 PSD3 MYO5B INTS6 EIF4A2 ITGB4 POTEF CUX1 EIF4G1 PKM CTNNA1 THSD4 ESYT2
SP100 PTBP3 EIF2AK2 CALB1 ZCCHC7 LOC105378220 LOC102724023 SVIL TJP1 LDHA MYH9 NPSR1 ALCAM STK39 EGFR RCOR1 KRT8 GMDS AHNAK SLCO1B3-SLCO1B7 HERC4 KTN1 RPL3 DIAPH1 PCBP2
PLEC PELI1 ANXA2 MACF1 OGDH NCOR2 BRD2 APP DCBLD2 CAV2 SPTAN1 HSPA8 FMNL2 RIMKLB SLC2A13 PTK2 SPINK13 NFAT5 PGK1 DST RABGAP1L MAML2 PPFIBP1 OAS3 TIPARP

Decreased expression (100):
- MDM2 (MDM2 proto-oncogene)
- RPLP1 (ribosomal protein lateral stalk subunit P1)
- TPT1 (tumor protein, translationally-controlled 1)
- HSPA5 (heat shock protein family A (Hsp70) member 5)
- TMSB10 (thymosin beta 10)
- HSP90B1 (heat shock protein 90 beta family member 1)
- RPS12 (ribosomal protein S12)
- RPLP2 (ribosomal protein lateral stalk subunit P2)
- RPL35A (ribosomal protein L35a)
- RPS19 (ribosomal protein S19)
- RPL13A (ribosomal protein L13a)
- RPL26 (ribosomal protein L26)
- RPL37A (ribosomal protein L37a)
- PKP2 (plakophilin 2)
- PRELID2 (PRELI domain containing 2)
- GAPDH (glyceraldehyde-3-phosphate dehydrogenase)
- RPS8 (ribosomal protein S8)
- RPS29 (ribosomal protein S29)
- TXNRD1 (thioredoxin reductase 1)
- GFPT1 (glutamine--fructose-6-phosphate transaminase 1)
- PRSS3 (serine protease 3)
- RPS23 (ribosomal protein S23)
- GARS1 (glycyl-tRNA synthetase 1)
- RPS6 (ribosomal protein S6)
- RPLP0 (ribosomal protein lateral stalk subunit P0)
- RPL23 (ribosomal protein L23)
- RPL34 (ribosomal protein L34)
- RPL9 (ribosomal protein L9)
- RPS27A (ribosomal protein S27a)
- RPS3 (ribosomal protein S3)
- RPS21 (ribosomal protein S21)
- RPS24 (ribosomal protein S24)
- TNFRSF10B (TNF receptor superfamily member 10b)
- RPL12 (ribosomal protein L12)
- ABHD17C (abhydrolase domain containing 17C, depalmitoylase)
- BTBD9 (BTB domain containing 9)
- RPS25 (ribosomal protein S25)
- RPS16 (ribosomal protein S16)
- PTMA (prothymosin alpha)
- ASNS (asparagine synthetase (glutamine-hydrolyzing))
- RPL28 (ribosomal protein L28)
- EIF1 (eukaryotic translation initiation factor 1)
- RPL36 (ribosomal protein L36)
- HNRNPH1 (heterogeneous nuclear ribonucleoprotein H1)
- SLC7A11 (solute carrier family 7 member 11)
- RPL11 (ribosomal protein L11)
- GOLGA4 (golgin A4)
- GDF15 (growth differentiation factor 15)
- CTNND1 (catenin delta 1)
- RBM39 (RNA binding motif protein 39)
- RPS20 (ribosomal protein S20)
- RPS13 (ribosomal protein S13)
- RPS17 (ribosomal protein S17)
- PNISR (PNN interacting serine and arginine rich protein)
- RPL38 (ribosomal protein L38)
- EPS8 (EGFR pathway substrate 8, signaling adaptor)
- KCNK1 (potassium two pore domain channel subfamily K member 1)
- ARHGAP29 (Rho GTPase activating protein 29)
- RPL37 (ribosomal protein L37)
- RPL30 (ribosomal protein L30)
- MON2 (MON2 regulator of endosome-to-Golgi trafficking)
- RPL27A (ribosomal protein L27a)
- TMTC2 (transmembrane O-mannosyltransferase targeting cadherins 2)
- EREG (epiregulin)
- ATXN1 (ataxin 1)
- RPL5 (ribosomal protein L5)
- PRAG1 (PEAK1 related, kinase-activating pseudokinase 1)
- RPL4 (ribosomal protein L4)
- RPL31 (ribosomal protein L31)
- TAF1D (TATA-box binding protein associated factor, RNA polymerase I subunit D)
- TMEM45B (transmembrane protein 45B)
- RPL32 (ribosomal protein L32)
- RFX3 (regulatory factor X3)
- SHROOM3 (shroom family member 3)
- WARS1 (tryptophanyl-tRNA synthetase 1)
- RAD21 (RAD21 cohesin complex component)
- SMYD3 (SET and MYND domain containing 3)
- PPP2CA (protein phosphatase 2 catalytic subunit alpha)
- RPS5 (ribosomal protein S5)
- PLAC8 (placenta associated 8)
- PCDHB16 (protocadherin beta 16)
- RPS15 (ribosomal protein S15)
- RRBP1 (ribosome binding protein 1)
- HMGB2 (high mobility group box 2)
- CXADR (CXADR cell adhesion molecule)
- RPL17-C18orf32 (RPL17-C18orf32 readthrough)
- ZFAND3 (zinc finger AN1-type containing 3)
- NAP1L1 (nucleosome assembly protein 1 like 1)
- TAX1BP1 (Tax1 binding protein 1)
- CEP95 (centrosomal protein 95)
- AP3B1 (adaptor related protein complex 3 subunit beta 1)
- S100P (S100 calcium binding protein P)
- COG5 (component of oligomeric golgi complex 5)
- UQCRB (ubiquinol-cytochrome c reductase binding protein)
- AVL9 (AVL9 cell migration associated)
- RPL36A (ribosomal protein L36a)
- UGT1A6 (UDP glucuronosyltransferase family 1 member A6)
- OGA (O-GlcNAcase)
- MATR3 (matrin 3)
- VPS37B (VPS37B subunit of ESCRT-I)
